Set: Facilitates Adora1 Knockdown Scrambled-Shrna GSE134493 1
Species: Mus musculus
Database: Enrichr library RNAseq Automatic GEO Signatures Mouse
Study: GSE134493
Set type: genes differentially expressed between conditions of a GEO RNA-seq study

Up-regulated or higher (250):
Abca1, Abcg1, Acta2, Agps, Akirin1, Akt3, Ankra2, Ano3, Arf4, Arfgef1, Arfip2, Arpc5, Atad1, Atg4a, Atl2, Atox1, Atp1b1, Bax, Bbc3, BC048546, Bod1l, Btaf1, Btf3, Btg2, Bzw2,
C9orf72, Calu, Canx, Ccng1, Ccnl1, Cdc42ep3, Cdc50a, Cdkn1a, Cemip2, Cert1, Cog3, Copb1, Copb2, Cops2, Cox7a2, Cpeb2, Cpeb4, Crebrf, Csnk2a1, Ctsc, Cxcl1, Cyfip2, Cyp1a1, Dcun1d3, Ddb2,
Ddx5, Dis3, Dnajb9, Dusp10, Eif3a, Eif3e, Eif3h, Eif4a2, Enc1, Enpp2, Epha3, Erlec1, Erp44, Etf1, Fam91a1, Fam98a, Fbxo22, Fdxr, Fndc3a, Fosb, Fth1, Ftl1-ps2, Ftl2-ps, Gadd45a, Galnt2,
Ghitm, Gm10036, Gm10154, Gm11703, Gm12251, Gm12663, Gm12669, Gm12693, Gm12901, Gm13508, Gm13771, Gm14373, Gm15163, Gm15590, Gm15732, Gm15801, Gm17511, Gm18747, Gm27018, Gm29228, Gm37116, Gm42464, Gm4332, Gm43712, Gm44261,
Gm5869, Gm5963, Gm6051, Gm7334, Gm7536, Gm8250, Gm8292, Gm8534, Gm8783, Golga4, Gpat3, Gramd1b, Grik2, Gulp1, Hapln1, Hexb, Hif1a, Hmgcr, Hsf2, Hspa5, Htatip2, Ide, Ifrd1, Inhba, Inpp5f,
Ints8, Ipo7, Jag1, Kat2b, Katnbl1, Kcnn3, Kdelr2, Klhl9, Kpna1, Kynu, Lactb, Lamp2, Lpcat2, Ltap1, Mapk6, Mcts1, Med13, Med8, Mier3, Minpp1, Morf4l1, Mplkip, mt-Nd6, Nectin4, Nfe2l2,
Nfib, Nfkbia, Nmd3, Npm1, Nr1d1, Nr1d2, Nr4a1, Nrep, Nufip2, P3h1, Pcsk1, Pdia3, Pir, Plk2, Plp1, Pmepa1, Polr2b, Prdx1, Prkag1, Prpf39, Prpf40a, Psma5, Psmd11, Ptbp3, Ptchd4,
Pten, Ptp4a1, Ptprn, Rab5a, Rab5if, Rabggtb, Rbm25, Rcn2, Rnf103, Rnf145, RP23-9C19.1, Rpl19-ps1, Rpl26-ps2, Rpl31-ps4, Rpl34-ps1, Rps10, Rps12-ps24, Rps13, Rps19, Rps23-ps1, Rps27, Rps27l, Rps3a3, Rps4x, Rrm2b,
S100a6, Sat1, Scfd1, Sec22b, Sec23b, Sec24a, Sel1l3, Sem1, Sesn1, Slc30a1, Slc39a7, Slc44a1, Sod2, Sox6, Sqstm1, Srp54a, Srp9, Srpra, Ssr3, Sytl5, Tax1bp1, Tead1, Thoc2, Timm17a, Tiparp,
Tiprl, Tmco1, Tmed7, Tmem167, Tmem39a, Tmem87a, Tnc, Tnpo1, Tpt1, Trp53inp1, Tspan33, Ttc14, Txnrd1, Ube2f, Ubl5, Ufm1, Usp34, Vcan, Wdr26, Wipi1, Ywhaz, Zbtb38, Zfand5, Zfp277, Zfp800

Down-regulated or lower (250):
Rin1 Ahdc1 Socs3 Plin3 Arid1b Efemp2 Ppfia4 Tns3 Islr Dnm1 Abi3bp Tomm40 Dact3 Gpi1 Shb Svil Pxn Efna3 Yap1 Eno1 Fosl2 Dennd4b 2510039O18Rik Gpr162 Med16
Slco4a1 Tmem43 Dmpk Rapgef3 Flnb Pdgfrb Arhgef40 Frmd4a Eps8l2 Ciz1 Wnk4 9130008F23Rik L1cam Nprl3 Mnmip1 Mllt6 Espn Fzd2 Ehd2 Siah2 Fus Lrp5 Gm13669 Kirrel1 Iqgap3
Mcm2 Cxxc5 H2ax Hdac7 Kank2 Kif21b Col11a2 Zfp710 Pik3r2 Egln1 Hacl2 Hpcal1 Entr1 Runx3 Colec12 Gm33707 Phf19 Rhbdf1 Smo B4galnt4 Obsl1 Carm1 Fbln1 Chd3 Sfrp1
Capns1 Pkm Itgb4 Srebf2 Fbxl19 Cavin1 Rnps1-ps Arap1 Bckdk Gm5855 Sbno2 Nid1 Traf1 Tubb5 Gsn Vldlr Marcks Tmem158 Stra6 AI837181 Sox11 C1ql1 Crim1 Mboat7 Khsrp
Lmnb2 Errfi1 Irx3 Dock2 Mical3 Hoxb3 Mcm7 Gpsm1 Ptbp1 Tubb4b Epn1 Tnrc18 Hnrnpul1 Ccnd1 Slc6a8 Megf8 Arhgap23 Ccnjl Nherf2 Vegfa Tuba1c Tubb4b-ps1 Itgb5 Alkbh5 Cavin3
Thop1 Tnfrsf21 Serinc2 Kif3c Ldlr Gm5385 Pfkfb4 Tie1 Pnkp Pfkfb3 Adap1 Rai1 Slc25a1 Sned1 Foxd3 Wipf1 Hyi Bckdha Prrx1 Lig1 Actl10 Mgat5b Tbc1d9b Ncoa5 Anln
Ckb Ltbp4 Slc2a1 Rptor Scd3 Loxl4 Dipk1b Ptprf Ints1 Ntsr1 Unc13d Arl4c Sorbs3 Loxl2 Mcm4 Zcchc24 Slc29a4 Sntb1 Smad6 Plk1 Cemip Nr2f2 Fn1 Synm Unc93b1
Lmnb1 Gna11 Fam89b Nup210 Tgm2 Gpaa1 RP23-419K14.11 Plec Myof Kif18b Flna Ssbp3 Tubgcp2 Rin2 Gm16439 Wdr6 Bcl9l Cabin1 Thoc6 Cic Abca2 Col4a2 Adgra2 Pold1 Gys1
Llgl1 Gm17936 Aldoc Sgsm2 Sox12 Niban2 Fkbp8 Myrf Mcm5 Sema4c Synpo Snrpb Fzd8 Slc2a3 Cav1 Pkn3 Ctxn1 Phldb1 Hk2 Tmem121 Kcnk5 Fam20c Igfbp3 Btbd2 Slc4a2
Hk1 Dgkz Irs1 Zfta Atoh8 Kdm2b Lrrc4b Itga9 Dchs1 Mxd3 Ap5b1 Nisch Plxna1 Emilin1 Pdp1 E2f1 Syde1 Pkp3 Zc3h7b Pfkl Itga10 Foxo6 Metrn Exoc3l2 Sema4b
